Organism: Rattus norvegicus
Source: Enrichr library DrugMatrix
Set type: genes differentially expressed in rat or human cells and tissues after a compound
Resource: https://ntp.niehs.nih.gov/drugmatrix/

Up-regulated or higher (295):
Dab2ip, Msrb1, Nfe2l2, Anpep, Yipf1, Rb1, Jade1, Fxyd2, Cox7a2l, Hmga2, Srsf11, Prdx1, Haao, Tns1, Mpnd, Slc22a12, LOC100125365, Rps6, Dus1l, Cyb5a, Nlgn2, Grpel1, HIST1H4B, Pyroxd2, Serbp1,
Wls, Lmcd1, Bri3, Gadd45a, Cpq, Scoc, Acadm, Gldc, Glyatl2, Galnt11, Pfdn1, Dusp11, Churc1, Cmpk1, Hacl1, Ugdh, Wbp2, Hadhb, Dnajc15, Nptxr, Lias, Acy1, Fkbp1a, Tceal9, Mrpl16,
Mat2b, Ivns1abp, Ppfia4, Lrpap1, Kgd4, Slc25a33, Sctr, Ndufb8, Macroh2a1, Fndc3a, Rhoc, Etnk1, Siral2, Tmem14c, LOC103690178, Tarbp2, Hipk1, Arl2bp, Fuom, Pole4, Mrps7, Acsl4, Tprg1l, Mrps23, Uqcc2,
Rps19, Adora3, Gdi2, Slc22a2, Slc7a12, Thnsl2, Lage3, RGD1564906, Zfp36l2, Igfbp3, Nap1l4, Psmd3, Cubn, Resf1, LOC302085, Arf4, Golga7, Tmed7, Fmnl1, Rnf181, P4hb, Ubl3, Mpc1, Dlat, Rnf19a,
Nr1h4, Cops4, C5h1orf210, Trappc5, Cyp4a8, C1h11orf58, Ces1c, Entpd4, Mtmr11, Adi1, Nedd4l, Selenof, Ctnnal1, Fbln5, Yipf5, Dennd5a, Spats2, Med25, Rps15, Gal, Osbpl9, Mmp11, Mrps9, Thap3, Tmlhe,
Rab11a, Arf5, Cela1, Oser1, Rnf5, Slc25a25, Iah1, Mpst, Serf2, Tspan12, Mcrip2, Ndufa5, Nudt16l1, Bkgd, Slc25a45, Plbd2, Tyrobp, Itm2c, Acad8, Pfdn5, Cpeb4, Herpud1, Abcb6, Prss8, Vps25,
Odc1, Nedd8, Tacr1, Fgf9, Slco1a1, Cx3cl1, Srsf5, Atp5mc2, Acsl3, Mccc1, Tbca, Vps51, Txn1, Emc10, Erlin1, Hrg, Cops9, Mrps33, Ing4, Atp1b1, Rpl6, Calml4, Scnm1, Mecom, Pop5,
Tmem252, Ap2m1, Papss1, Sft2d1, Hadh, Immt, Cndp1, Sar1b, Slc44a4, Hprt1, Ppp2r1b, Trir, Mmp2, Hspa8, Eif5, Myh9, Rack1, Maf1, Dio1, Ttc1, Tff3, Ifngr1, Cstb, Rps20, Slc3a1,
Uqcrc2, Rpl12, Col4a5, Cops6, Ppp2ca, Agxt2, Hspbap1, Pbld1, Actl6a, Ethe1, Rdh16, Ogfrl1, Egln1, Stmp1, Ltbp4, Bsg, Slc22a18, Cdipt, Timm13, Ahcy, Slc37a4, Tcp1, Ntmt1, Dmgdh, Ctla2a,
Phb2, C1h11orf98, Pck1, Selenop, Lamtor2, Use1, Krt7, Fhl1, Rarres2, Pnpla2, Itprid2, Emc2, Ndufb11, Laptm4b, Tspan3, Tmem223, Dnpep, Sertad1, Asxl1, S100a16, Babam2, Inmt, Smad4, Rab29, Bzw1,
Pxylp1, Mtarc2, Cenatac, Psmb7, Per1, Marchf6, Acadvl, Akr7a3, Gng13, Enpep, Khk, Rpl23, Top1, Glod5, Nedd4, Sccpdh, Pef1, LOC120101643, Rbis, Sephs1, Adprs, Scn4a, Aspg, Acsm2, Cmbl,
Uba2, Ppp1cc, Abhd14b, Idh3g, Gpx3, Rpp14, Rtl8a, Rpl10, Atrnl1, Fbxw11, C18h18orf32, Cisd1, Dnaja2, Ywhah, Ccng1, Dao, Ldhal1, Nat8f3, Pnp, Ppp4r1

Down-regulated or lower (305):
Zfp638, Abcb10, Sert1, Ctsl, Mgp, Pxmp2, Clpx, Prelid1, Vdac3, Hibadh, Epcam, Egf, Cox7b, Cdv3l1, Sypl1, Paics, Hspa5, Gabarap, Grn, Fgfr2, Rida, Smad5, Gstp1, Pklr, Eci3,
Cycs, Dnajc3, Retsat, Pts, Apoe, Tpt1, Mrps12, Klk1b3, Irf2bpl, Echs1, Atp6v0e2, Sdcbp, Upb1, Atp5mf, Prdx2, Amfr, Tst, Pdcd7, Rbbp7, Abhd6, Rbp1, Gk, Sdhd, Col6a3, Fam107b,
Akr1a1, Dusp7, Fam98b, Zfp36l1, Ndufv2, Ddx6, Mrps35, Taldo1, Guk1, Hsbp1, Nupr1, Ldha, Cxxc5, Cggbp1, Suclg1, Ca2, Rnaset2, Slc25a3, Tagln, Ppp2cb, Chst10, Ak2, Adh1c, Tmbim6, Atp5f1a,
Ugp2, Rpl32, Hexa, Cr1l, Ldhb, Cryz, Ggh, Cd74, Kmt2b, Cltc, Atp5mc1, Galm, Pacc1, Mxd4, Eef2, Atp6v1a, Zc3h15-ps3, Pth2r, Ppp1r18, Pabir1, Pdia3, Ibsp, Pllp, Wsb2, Eef1g,
Erp29, Usp20, Rps8, Sumo3, Wdr83os, Ankrd13c, Cdc50b, Fbp1, Kmo, Tmem150a, Nnt, Swi5, Prph, Cbs, Sgta, Ak3, Uap1l1, Atp5pb, Mrpl27, Pias1, Uty, Id2, Apeh, Dgkg, Napa,
Glul, Ndufb10, Sparc, Xylb, Osgin1, Ybx1, Net1, Fh, Gclm, Thada, Sostdc1, Ndufs6, Comt, Gstt3, Hmgb1, Rpl35a, Kdelr2, Eef1b2, Mgat3, Phf21a, Son, Psat1, Spp1, Col4a1, Fah,
Stard7, Gatm, Etfb, Lrpprc, Ndufs2, Psmd2, Ip6k1, Slc22a1, Abhd17c, Cxcl12, Atp6v1f, Cuta, Arhgef28, Gsta2, Cdc42bpb, LOC690109, Arid2, Cd63, Kank1, Dynll1, G6pc1, Oxsr1, Tmem176a, RGD1565157, Gpatch8,
Septin2, Cs, Qki, Dpp7, Glb1, Rab11fip3, Eif3a, Rbpms2, Tsc22d1, C1qbp, Gbe1, Lyz2, Ndufaf8, Acta2, Pcolce, Dst, Sdhb, Cltrn, Ninj1, Prpsap2, Pde6d, Esd, Wdfy1, Aspa, Ppfibp1,
L3hypdh, Spp2, Palm2akap2, Hnrnpk, Hypk, Clta, Vdac2, Tgoln2, Fth1, Rps3a, Slc6a8, Pah, Mpp1, Rpl10a, St3gal6, Spop, Defb1, Gars1, Eif2s2, Kiaa1191, Umod, Pgk1, Igfbp5, Bach1, Fuca1,
Ndufb5, Itgb1, Ndufa3, Tmem256, Cdc42, Mdh2, Cox5a, Tmem183a, Secisbp2l, Hspe1, Wdr1, Lamp1, Psenen, Adhfe1, Ezr, Gclc, Chpt1, Cryab, Cdh1, Sod1, Ewsr1, Fam120a, Slc4a4, Ehd1, Dpp4,
Hbs1l, Podxl, Slc25a30, Psmc1, Lrp2, Snw1, Acaa1b, Stmn1, Aldh6a1, Fbxo9, Zfp644, Nudt4, Uqcrh, Ptcd3, Acp5, Cfl1, Kcna2, Plau, Faap24, Hk1, Tomm20, Nme2, Stx7, Galnt2, Mmp14,
Rab17, Mag, Sult1c2a, S100a4, Pgam1, Atp5f1c, Ndufb7, Camk2n1, Aadat, Rpl29, Snx6, Atp6v1c1, Calm2, Ybx3, Cotl1, Mif, Lyplal1, Fam20c, Cdc50a, Ran, Ly86, Apoo, Ubr7, Psmb4, Cyp2e1,
Ndrg1, Copz1, Acss2, Atp5po, Mrpl18

Gene set: Rapamycin-60 mg/kg in CMC-Rat-Kidney-1d
